# exemestane-165

Organism: Homo sapiens
Source: Harmonizome dataset CMAP Signatures of Differentially Expressed Genes for Small Molecules
Set type: small molecule perturbation
Association: gene-small molecule associations by differential expression of gene following small molecule perturbation
Measurement: gene expression by microarray

Increased expression (98):
GRB7, GANAB, PRDM5, GRM6, LOC647070, TRAF3, EFEMP1, MED9, COX6A2, SCAMP1, YLPM1, RAB29, SPG11, CLCA1, ACOX1, DNAH3, FAM153A, SYF2, B9D1, EGR4, NTAN1, GJD2, MAGED2, HADH, TNFRSF10B,
WAS, NXPH3, ST3GAL5, CCZ1, CNTN1, ATP10B, DDIT3, PALM, SCD5, PRDX2, AGRP, ZNF576, SETD1B, DUS2, ACOT8, LMNA, PHKA1, CYP2A6, PRKAR2A, NUMA1, PGAP4, NOL6, SRCAP, DOCK1, ADAMTSL4,
UBQLN4, WRAP53, TAF6L, IGFLR1, KALRN, HPS1, SUGP2, ATF6, AQP2, TLN1, TMEM97, ETV1, TMCC1, SLC16A7, SPRR1A, CLIC4, TUBA4B, SEMA6D, CEACAM5, TGS1, KRT38, CYP3A43, PPM1F, BAZ2A, CFAP70,
SIGLEC6, GSK3A, N4BP2L1, PRDM11, RBMS3, MAP3K20, DTL, SNAI2, CNTFR, MPPED1, MIR9-1HG, PTCRA, CUZD1, GRPR, TFPI, ACSL6, PIN4, CHST4, SON, RASA1, CRCP, GJB3, PODXL

Decreased expression (99):
ABL1 ADNP ANKRD40 ATAD3A ATF7IP2 BBC3 BICDL1 BRD1 C12orf43 C1orf56 C9orf78 CACNA1H CCDC6 CCNL2 CDT1 CHAF1B CIAO3 CIC CLASP1 CLDN9 CLN6 COBL CROT CTDNEP1 DCLRE1A
ENTPD6 EPPK1 ERCC6L ERF EVL EXOSC9 FOXD1 GBE1 GMEB1 GMNN GTF3C3 H4C11 HDAC7 IGFBP6 KIAA0753 LDAF1 LMNB1 LSM14B LSR LTBR LYPD3 MAPK3 MFHAS1 MFSD12 MMP17
MRM1 MSL1 MT1HL1 MTARC1 MUL1 MVD MYLIP NACC2 NT5C NUP93 PAK1IP1 PELP1 PFKFB3 PGM3 PHLDA2 PMM2 POLR1E RESF1 RNF121 RPS6KB2 SCML2 SERINC5 SHTN1 SIGIRR SLC37A1
SLC41A3 SMYD5 SOX12 SPON2 SREBF1 ST3GAL1 TBCC TCEA2 TEDC2 TGFBRAP1 TIMP2 TOLLIP TRNAU1AP TSPYL2 TWNK UBQLN2 UIMC1 UNC13B UPK3B WDR13 WDR18 ZIC1 ZNF195 ZNF580
